Organism: Homo sapiens
Source: Harmonizome dataset Tahoe Therapeutics Tahoe 100M Perturbation Atlas
Set type: drug perturbation
Association: gene-drug perturbation associations by differential expression of gene following drug perturbation
Measurement: gene expression by RNA-seq

Increased expression (100):
NPM1, MYH9, NAMPT, HSP90AB1, APLP2, TRIO, VIM, GBE1, HSP90AA1, HSP90B1, CANX, RPL19, TPM3, FLNA, PLOD2, SPTBN1, PPP1R15A, SFTPA2, HIVEP2, FAT1, NAP1L1, HNRNPU, HNRNPA2B1, HDGF, HNRNPA1,
STC2, RPL7, DNAJC5, CALR, PPIA, BNIP3, PRRC2C, SHB, P4HB, TNFAIP2, RPS12, SRRM2, CENPF, EEF2, PLEC, TMEM165, PRELID2, MAP4K4, LOXL2, TNIP1, PDIA3, EEF1G, EIF3A, FNDC3B, CALM2,
PNN, BIRC3, RPS3, GOLGA4, BHLHE40, RPL3, EIF4G1, MACF1, EGLN1, CXCL3, EEF1A1, LAMC1, FTH1, GOLGB1, PLIN2, HSPD1, TLN1, SET, NFE2L1, SDC4, PABPC1, FRY, APP, GANAB, SUPT5H,
ANO6, EIF1, SMAD3, ADAR, VEGFA, SLC2A1, MKI67, SLTM, CD109, RPL11, ARRDC3, AKAP9, RPL13A, SOD2, KTN1, MTR, ETV6, RPL9, DST, EGFR, XPO1, GPC6, RPL21, CD44, AKAP12

Decreased expression (100):
GAPDH, PTGS2, NRG1, CYP1B1, TXNIP, TMSB10, FTL, RBPJ, TMEM156, HLA-B, ASPH, RPL35A, FN1, HMGA2, HSPA5, IER3, EXT1, EGR1, SOX4, LOC102724023, VCL, KCNQ5, PLCB1, ARPC2, SMURF2,
PHLDA1, ZFP36L1, NRP1, ERO1A, IFI27, MKLN1, ETV1, TBC1D8, BIRC6, ATP2B1, FBXO11, NPEPPS, WDR45B, SYT1, WSB1, ARF1, GNB1, CD55, NTN4, RABGEF1, PARD3, S100A6, GNAS, FOXP1, LCORL,
TFPI, RAB3GAP1, RAB1A, MBNL1, CNOT2, YWHAZ, GLIS3, ATP1B1, TGFB1, RPLP1, RHEB, EML4, OSMR, ELL2, NCOA7, RPS24, NT5C2, PLEKHB2, RPS21, PLEKHA5, EFNA5, MT2A, ANKRD28, MT1X, SLC25A36,
BLZF1, SPRED2, PALLD, ZSWIM6, KLHL5, PSMD14, LOC112694756, SEC24A, RICTOR, PTPN12, RAB31, RAB7A, TTC28, SIK3, MRPS6, ARIH1, ENAH, FBXW11, MARCHF6, RTN4, TMEM131, ITGA1, AP1G1, PNRC1, NFAT5

Set: Belumosudil_SW 900
Belumosudil perturbation in SW 900 cell line (Tahoe Therapeutics)
